Organism: Homo sapiens
Source: DSigDB
Evidence: expression signature from Connectivity Map microarrays

Down in PC3 cells (2):
- NFRKB (nuclear factor related to kappaB binding protein)
- TCF7L2 (transcription factor 7 like 2)

Compound: cefixime
